Gene list: KM-01366
Species: Homo sapiens
Database: Enrichr library LINCS L1000 Chem Pert Consensus Sigs
Set type: genes differentially expressed after treatment with a drug or compound
Resource: https://maayanlab.cloud/sigcom-lincs/#/Download

Up-regulated or higher (245):
RBM3 DSE MAMLD1 CNPY3 JCHAIN MAPT PLXNB2 OXTR NKX2-2 HSD17B2 CHGB LGALS3BP CBX5 CD79A HEY1 IL7R PCCB PCGF2 PHLDA1 KLF10 ADAMTSL3 OLFM1 ITIH3 FGL1 SYBU
ASAP2 NCKAP1 SERPINF1 PFKFB3 CD151 TBC1D9 IFI6 SH2B2 JMJD6 CTPS1 NPY1R FOSB INSR FOXC1 SPRED2 GDF15 DDR2 BCAS1 ADGRE5 RGS2 OBSL1 PDLIM7 COMMD4 CDC42 CD300A
AP1G2 NPEPL1 MATN2 TYRP1 PPP2R5E RTN2 FTO REEP5 HMGA1 AHSG AGRN GBP1 ZNF160 TNNT1 CDC45 SHTN1 XYLT1 SLC20A1 INPP5A ABCC5 POU2AF1 SEC14L1 HMGCS2 DENND5A VCL
CDCA4 ANXA10 RIPOR2 BID PRKACB TREM1 F12 DHRS2 RUFY2 ZYX ILK CA2 DCT ATF3 LYZ UGT2B28 CLEC7A PF4 MET MZB1 RBM34 ALOX5 HEATR1 LMNA ITM2C
UCP2 ALB PHLDA2 ADGRG6 CD55 SERPINA7 COL11A1 ADH1C SORBS3 XPNPEP1 GCH1 STX1A CLIP2 SLC38A2 DLK1 KCNK3 CCN2 MMP13 HNRNPL GRAMD1C GNAQ PMEL RTN4 TPM4 GPC3
IFI44L MAGEA3 PLK1 ASCL1 HNRNPH1 DAPK1 FAM13A AKAP12 PTN CAMK2N1 MIA ASPH TUFM PACSIN2 ID1 TIMM9 MX1 HAPLN1 SEZ6L2 BLNK HOXB6 L1CAM TF EIF5A NR2F6
RUFY3 IFI44 BACE2 LSP1 APOH TARBP1 LRRC15 AMBP SERPINA5 ST3GAL6 ZNF331 SERPINE1 ISG15 PDE9A CYP3A5 PRR7 PELI1 ITPR3 LAMB1 PCK1 JAM3 UPK1B ETS2 TNFRSF17 LRRFIP1
KLHL21 GNG12 NLGN4X CPS1 REEP1 RELN EMP1 SEMA5A CYBA MS4A1 PPBP MARCKS ENPP1 KRT19 MGAT4B C5AR1 SELENOP MGLL KRT23 GSTO1 APOA2 PEG3 TOX COL6A1 CHAC1
OAS1 ZBTB18 ZMYND8 PROM1 CRIP2 KLF6 EMP2 PER1 RBP1 RBP4 TSPAN13 C1QL1 MYC PLXNC1 SORL1 STK10 BCAS3 RAP1GAP2 ITIH2 VPS37B BCHE IGFBP1 MBOAT7 BEX1 TRIM2
PRKAR1A TFRC DCK SRC CIRBP FGFR3 IFITM1 NBL1 DNASE1L3 TMEM94 BEX3 TPBG DNTT PRKCA PLPPR4 PPP1CB SUSD4 UGT2B15 LY6E SEMA3C

Down-regulated or lower (245):
ACAD8, ACSL3, ADAMTS5, ADGRL2, AGT, AHNAK2, AKR1B1, ALDH1A1, ALDH3A2, AMACR, AMMECR1, ANKMY2, ANKRD12, ANKRD49, ANXA1, APLP2, AQP1, AQP4, ARHGEF3, ASNSD1, ATP6V0E2, AZU1, BDH2, BZW2, C1R,
C1S, CADM1, CCND2, CD36, CD70, CDK6, CEACAM6, CEACAM8, CELSR1, CFB, CHEK1, CHI3L1, CILP, CLCA2, CLDN10, CLEC2B, COG5, COL14A1, COL15A1, CPA3, CPD, CRAT, CRISP3, CRNKL1, CRYBG1,
CRYM, CST1, CST4, CST7, CTSV, CXCL14, CXCL5, CYP1B1, DBI, DEFA4, DEFA5, DEPTOR, DHCR7, DIO2, DLD, DLX2, DNAJB1, DPP4, DSG3, EFEMP1, EFNB2, ELANE, EMX2, FABP4, FABP5,
FAM117A, FASTKD5, FBN1, FKBP1B, FLRT3, FMOD, FSD1, GALC, GALNT3, GALNT6, GATM, GCLC, GCNT1, GGCT, GGT1, GLO1, GOLIM4, GSTA1, GSTA4, GULP1, GZMB, HBB, HBD, HBP1, HEXA,
HMGCS1, HMOX1, HOPX, HPGDS, HPRT1, HSPA1A, HSPA2, HSPA5, HSPB8, HTATIP2, IDH1, IDI1, IFI16, IFRD2, IFT20, IL32, IMPA2, INSIG1, ITGA6, KDM2A, KRCC1, KRT15, KRT6A, LAMP5, LCN2,
LMO4, LRIG1, LRRC17, LSM5, LSS, LTF, MAF, MAOB, MAP1LC3B, MAP7, MDFIC, MGST3, MINPP1, MKKS, MPC2, MS4A3, MSMO1, NAT1, NDRG1, NDUFS8, NFATC3, NINL, NMB, NOX4, NPC1,
NPC2, NPRL2, NQO2, NRCAM, NRP1, NSDHL, NXT2, ODC1, OPTN, OTULINL, PAPSS1, PAXIP1, PDGFRL, PERP, PKIA, PLAAT3, PLAAT4, PLPP1, PLTP, PPP1R3C, PPP3CA, PRDX2, PRG2, PRKCH, PRR15L,
PRTN3, PSMC2, PSMG2, PTPN7, RAB33A, RAP2C, REG1A, REG3A, RESF1, REXO2, RNASE2, RNASE3, RPL29, RPS5, RPS6KA2, RRAGC, S100A10, S100A8, S100A9, SC5D, SCPEP1, SERPINB2, SERPINI1, SFRP1, SFRP4,
SLC16A1, SLC2A5, SLC30A1, SLC33A1, SLC43A3, SLC75A1, SLCO3A1, SLFN12, SOD2, SPARCL1, SPOCK1, SPRR1B, STC1, TAC1, TACSTD2, TBC1D31, TCN1, TFF3, THAP12, TIPARP, TKTL1, TM7SF2, TMA7, TMED2, TMSB15A,
TNFAIP6, TNFSF10, TOB2, TOR1A, TPO, TPSAB1, TPSB2, TXNL1, TXNL4B, UBE2A, UNG, VBP1, VPS28, VWF, WDR7, ZBED2, ZFP36L2, ZNF22, ZNF586, ZSCAN31
